Gene set: CPC017 MCF7 6H-ikk 16-10.0
Species: Homo sapiens
Database: Enrichr library LINCS L1000 Chem Pert
Set type: genes differentially expressed after treatment with a drug or compound
Resource: https://clue.io/

Up-regulated or higher (114):
- ABCA5 (ATP binding cassette subfamily A member 5)
- ACOX1 (acyl-CoA oxidase 1)
- ADAMTS7 (ADAM metallopeptidase with thrombospondin type 1 motif 7)
- ADH5 (alcohol dehydrogenase 5 (class III), chi polypeptide)
- AK2 (adenylate kinase 2)
- AKR1B1 (aldo-keto reductase family 1 member B)
- ALDH3A2 (aldehyde dehydrogenase 3 family member A2)
- AMACR (alpha-methylacyl-CoA racemase)
- AMDHD2 (amidohydrolase domain containing 2)
- ANGPT2 (angiopoietin 2)
- ANXA2P2 (annexin A2 pseudogene 2)
- AQP1 (aquaporin 1 (Colton blood group))
- ARHGAP19 (Rho GTPase activating protein 19)
- ARHGAP33 (Rho GTPase activating protein 33)
- ARHGAP35 (Rho GTPase activating protein 35)
- ARL6IP1 (ARL6 interacting reticulophagy regulator 1)
- ASCL1 (achaete-scute family bHLH transcription factor 1)
- ATP2B1 (ATPase plasma membrane Ca2+ transporting 1)
- ATP2B3 (ATPase plasma membrane Ca2+ transporting 3)
- ATP2C1 (ATPase secretory pathway Ca2+ transporting 1)
- ATP9A (ATPase phospholipid transporting 9A)
- AURKA (aurora kinase A)
- BAHCC1 (BAH domain and coiled-coil containing 1)
- BAP1 (BRCA1 associated deubiquitinase 1)
- BATF (basic leucine zipper ATF-like transcription factor)
- BCLAF1 (BCL2 associated transcription factor 1)
- BHLHE40 (basic helix-loop-helix family member e40)
- BTG1 (BTG anti-proliferation factor 1)
- BTN3A2 (butyrophilin subfamily 3 member A2)
- C2CD2L (C2CD2 like)
- C5 (complement C5)
- CA14 (carbonic anhydrase 14)
- CACNA1D (calcium voltage-gated channel subunit alpha1 D)
- CACNG4 (calcium voltage-gated channel auxiliary subunit gamma 4)
- CACNG5 (calcium voltage-gated channel auxiliary subunit gamma 5)
- CADM4 (cell adhesion molecule 4)
- CALU (calumenin)
- CAPN10 (calpain 10)
- CARMIL1 (capping protein regulator and myosin 1 linker 1)
- CASP6 (caspase 6)
- CAST (calpastatin)
- CBFA2T2 (CBFA2/RUNX1 partner transcriptional co-repressor 2)
- CCL25 (C-C motif chemokine ligand 25)
- CCR9 (C-C motif chemokine receptor 9)
- CD44 (CD44 molecule (IN blood group))
- CDC45 (cell division cycle 45)
- CDK13 (cyclin dependent kinase 13)
- CHD4 (chromodomain helicase DNA binding protein 4)
- CHD8 (chromodomain helicase DNA binding protein 8)
- CIZ1 (CDKN1A interacting zinc finger protein 1)
- CLDND1 (claudin domain containing 1)
- CLPX (caseinolytic mitochondrial matrix peptidase chaperone subunit X)
- CLTA (clathrin light chain A)
- CNPPD1 (cyclin Pas1/PHO80 domain containing 1)
- COL10A1 (collagen type X alpha 1 chain)
- COPS7A (COP9 signalosome subunit 7A)
- CPT1A (carnitine palmitoyltransferase 1A)
- CR2 (complement C3d receptor 2)
- DEGS1 (delta 4-desaturase, sphingolipid 1)
- DICER1 (dicer 1, ribonuclease III)
- DNAJC22 (DnaJ heat shock protein family (Hsp40) member C22)
- DPT (dermatopontin)
- DUSP5 (dual specificity phosphatase 5)
- EIF1AX (eukaryotic translation initiation factor 1A X-linked)
- ELAVL1 (ELAV like RNA binding protein 1)
- EN1 (engrailed homeobox 1)
- EP400 (E1A binding protein p400)
- EPHX2 (epoxide hydrolase 2)
- FAIM (Fas apoptotic inhibitory molecule)
- FBXL12 (F-box and leucine rich repeat protein 12)
- GADD45A (growth arrest and DNA damage inducible alpha)
- GCLC (glutamate-cysteine ligase catalytic subunit)
- GFAP (glial fibrillary acidic protein)
- GOLGA1 (golgin A1)
- GTF3C2 (general transcription factor IIIC subunit 2)
- GZMK (granzyme K)
- H4C4 (H4 clustered histone 4)
- HAGH (hydroxyacylglutathione hydrolase)
- HNF4G (hepatocyte nuclear factor 4 gamma)
- HNRNPAB (heterogeneous nuclear ribonucleoprotein A/B)
- HUS1 (HUS1 checkpoint clamp component)
- IER3 (immediate early response 3)
- IGFBP1 (insulin like growth factor binding protein 1)
- IL22RA1 (interleukin 22 receptor subunit alpha 1)
- IQGAP1 (IQ motif containing GTPase activating protein 1)
- ITCH (itchy E3 ubiquitin protein ligase)
- JPT2 (Jupiter microtubule associated homolog 2)
- KANSL2 (KAT8 regulatory NSL complex subunit 2)
- KAZN (kazrin, periplakin interacting protein)
- LINC01565 (long independently transcribed non-coding RNA 1565)
- MYOZ2 (myozenin 2)
- NABP1 (nucleic acid binding protein 1)
- NAXD (NAD(P)HX dehydratase)
- NOP14-AS1 (NOP14 antisense RNA 1)
- NOTCH1 (notch receptor 1)
- NPRL3 (NPR3 like, GATOR1 complex subunit)
- NTRK2 (neurotrophic receptor tyrosine kinase 2)
- PGRMC1 (progesterone receptor membrane component 1)
- PIGF (phosphatidylinositol glycan anchor biosynthesis class F)
- PNP (purine nucleoside phosphorylase)
- PPP1CA (protein phosphatase 1 catalytic subunit alpha)
- PRAF2 (PRA1 domain family member 2)
- PTPRC (protein tyrosine phosphatase receptor type C)
- RAD50 (RAD50 double strand break repair protein)
- SMNDC1 (survival motor neuron domain containing 1)
- SPAG1 (sperm associated antigen 1)
- STAT1 (signal transducer and activator of transcription 1)
- TAF1A (TATA-box binding protein associated factor, RNA polymerase I subunit A)
- TAF4 (TATA-box binding protein associated factor 4)
- TANC2 (tetratricopeptide repeat, ankyrin repeat and coiled-coil containing 2)
- TLCD3A (TLC domain containing 3A)
- TOR1AIP1 (torsin 1A interacting protein 1)
- UTP14A (UTP14A small subunit processome component)
- XK (X-linked Kx blood group antigen, Kell and VPS13A binding protein)

Down-regulated or lower (49):
ACAA1, ACKR2, AGGF1, ALDOB, ARID4B, ATIC, ATP6V1D, ATP8B4, BAD, BCAR3, BTN3A1, CD24, CD84, CHST3, CIAO3, CUL9, CYP2C9, DLK1, DNAJA3, DR1, FRAT1, GABPB1-IT1, GAL, GPATCH3, HADHA,
HAMP, HSPG2, IL1B, IPO13, ITGB5, KIF5B, NRAS, OPCML, PLCB3, PODXL, PPIB, PTK2B, RAB11FIP2, RALA, RBKS, RNASEH2A, RNF128, SLC19A4P, SQLE, STAT3, TCF3, TFDP1, TMCO1, WASHC4
